Organism: Mus musculus
Source: Enrichr library TF-LOF Expression from GEO
Set type: genes differentially expressed after knockdown, knockout, mutation or overexpression of the named gene
Resource: http://www.ncbi.nlm.nih.gov/geo/

Up-regulated or higher (3):
- Arg1 (arginase, liver)
- Sec14l4 (SEC14-like lipid binding 4)
- Slc25a19 (solute carrier family 25 (mitochondrial thiamine pyrophosphate carrier), member 19)

Down-regulated or lower (399):
1700026J12Rik 2310009B15Rik 2310057M21Rik 2410004B18Rik 4833439L19Rik 5830445D09Rik 6720462K09Rik 8030497O21Rik 9330151L19Rik Actl6a Actn1 Adck1 Adcy9 ADSS Aga Ahsa2 AI314180 AK013449 Akirin1 Alg8 Alkbh6 Ankhd1 Ankra2 Anln Ap1s2
Arap1 Arf2 Arhgap1 Arid4a Ascc3 Asf1a Aspm Ate1 Atf7ip2 Atm Atp2a3 Atp5pd Atp6ap1 Atrx Atxn7l1 Auts2 AV322844 AW124625 B230217C12Rik Babam2 Bacc1 BB089595 BB203348 BB268102 BB364454
BB395376 BB430980 BB457668 BB528600 BB750488 Bbs2 BC022687 BE628556 BG060522 BG064541 BG068520 BG074792 BI076483 BI080569 Bicd2 Birc6 Bltp2 BM122487 BQ178374 Braf Btbd8 Caml Casp3 Cbx1 Ccdc181
Ccdc198 Ccdc30 Ccdc92 Ccnh Cct7 Cd200 Cd72 Cd93 Cdc25c Cdc42se1 Cdk8 Ceacam10 Cenpe Cep83os Cep97 Cfap144 Cfap298 Chac1 Chd1 Chic1 Chrnb2 Clasp1 Clhc1 Cltrn Clxn
Cnih1 Cnot4 Cnot7 Cntrl Cog8 Copg2 Cotl1 Cpsf2 Cspp1 Ctdsp2 Ctnnbip1 Ctsf Cyb5b D1Ertd185e Dbnl Dcdc2a Dcun1d2 Ddhd1 Ddit4l Ddx31 Ddx5 Dipk2a Ebna1bp2 Efl1 Eif4e3
Elmod1 Elp4 Eme2 Eps15l1 Eral1 Ercc8 Ermard Esd Etv1 Exoc4 Fam236c Fancb Fgf1 Fgfr3 Flot2 Fra10ac1 G2e3 G3bp2 Garin1b Gars1 Gas2 Gdap1 Gen1 Gfm2 Ggt5
Gle1 Glul Gm20204 Gm9958 Gmfb Gnaq Gng12 Golt1b Gpatch4 Gpr137 Gpr137b-ps Gpr162 Gsk3b Gsta3 Gstz1 Haspin Helq Hepacam2 Hip1 Hmgn3 Hnrnpf Cpd Hsp90aa1 Htr1a Iapp
Idh3g Ids Ifih1 Igf1r Ilf2 Imp4 Ints8 Ipmk Ipp Iqgap2 Iqschfp Irak4 Isl1 Itfg1 Itpr1 Jade3 Kcnk5 Kcnmb2 Klhdc10 Klhdc4 Kmt5b Knl1 Kpna3 Krr1 Krt7
Krtap4-16 Litaf LOC100503793 Lrrc28 Lrrc56 Lsm1 Lsm6 Malsu1 Map2k4 Map7 Map9 Mapk9 Max Mbnl3 Med9os Mfsd1 Miga2 Mis12 Mlxipl Mmd2 Mphosph10 Mplkip Mrpl1 Mrpl21 Mrpl47
Mthfsl Mtmr7 Mybl1 Myct1 Myo15a Myt1 Naa25 Naa35 Nadk Nap1l2 Nat8f4 Neil1 Neurod1 Nherf2 Nin Nmt2 Nop58 Nprl2 Nr4a2 Nsd1 Nsmce4a Nudt16l1 Nup155 Nup58 Oxt
Pacc1 Papss2 Pax6 Pcdh12 Pcgf5 Pcmt1 Pde12 Pds5a Pfkfb2 Pgs1 Phip Phyh Pik3r3 Pitpnc1 Plcxd3 Plekha8 Plk4 Pms2 Poc5 Rbp4 Ppat Ppcs Ppp4r3a Prmt6 Prnp
Prss54 Prune2 Psat1 Psg28 Psmc2 Psmc3ip Psmd14 Ptk2 Ptpn6 Pum3 Pyy Qrsl1 Rab19 Rab3a Rab7 Rabl3 Ralgapa2 Rap1b Rasgrf1 Rbm42 Rbm48 Recql Reep3 Rmi1 Rnf121
Rnf130 Rnf152 Rnf32 Rpap2 Rsrc2 S100a11 Saxo6 Scaper Scgn Scin Sdad1 Sdk2 Setd6 Sf3a3 Sgpp1 Slc10a3 Slc25a53 Slc36a1 Slc7a14 Slc7a2 Slco4a1 Sltm Smarcal1 Smc1a Smc3
Smc6 Smchd1 Snx5 Spc25 Sphkap Sptlc2 Srfbp1 Ss18 Ssb St18 Stim2 Stx18 Suox Suz12 Swsap1 Syne1 Tbc1d24 Tbl1xr1 Tbx19 Tcn2 Terf1 Tes Tet2 Tgfa Tigar
Timm9 Tirap Tmed8 Tmem176a Tmem231 Tmem35b Tmsb15l Tmx4 Tor1b Trappc4 Trmt6 Trnt1 Trpm7 Tspan2 Ttc14 Ttc3 Ttc4 Ttll6 U2af1l4 Ube2v2 Ugt8a Upp1 Usp18 Utp14b Vezt
Vma12 Vma21 Vps35 Washc4 Wdfy1 Wdfy2 Wdr35 Wnk3 Xpr1 Xrcc6 Ywhaq Zar1 Zcchc18 Zdhhc16 Zdhhc4 Zfp143 Zfp160 Zfp24 Zfp595 Zfp809 Zfp944 Zkscan6 Zpr1 Zscan22

Gene set: glis3 19805515 embryonic pancreas lof mouse gpl1261 gds3812
Study: GDS3812
